P8 Six2Cre Kctd1Fl Littermates GSE126326 1
Mus musculus, Enrichr library RNAseq Automatic GEO Signatures Mouse

Study: GSE126326
Set type: genes differentially expressed between conditions of a GEO RNA-seq study

Up-regulated or higher (250):
Pcdhgb2, Haao, Kcnn3, Slc47a1, Olfml2b, Slc43a2, C1rl, Ntrk3, Pfkp, Ttr, Idh1, Pld2, Cat, Resf1, Gm14165, Acacb, Elf3, Tdrkh, Akr1c21, F13a1, Bahd1, Rnf38, Snhg11, Nsg2, Acaa1b,
Inava, Nfil3, Nup35, Prodh, Ccdc93, Snap23, Slc38a3, Gpc5, Abcc2, Ca12, Pitrm1, Lum, Slc4a5, Slc4a1, Epb41l4a, Sprr1a, Foxa1, Upk3bl, Slc5a3, Tmt1a, Gm11687, Galnt9, Pak3, Dapl1, Ptgds,
Vcam1, Clu, Sybu, Zmynd15, Vcp, Tmem65, Eif3j1, Sprr2a2, Smoc2, Fgg, Slc27a2, Slc44a3, Foxi1, Cldn14, Kntc1, Chp1, Gk5, Bglap3, Pxmp4, Aldh1l2, Fmo2, Krt20, Tgm7, Acmsd, Fam124a,
Sqor, Aoah, Batf3, Trim30d, Or5m3b, Fabp7, Stap1, Pon3, 9930111J21Rik2, Enpp6, Slc7a12, Upk3a, Arhgap36, Tubgcp4, Hepacam2, Ivd, Pm20d1, Trpm5, Sccpdh, Ankrd23, Ugt3a2, Ces1g, GM45233, Papss2, Chdh,
Adra2b, Tmem64, Gas2, Gm43960, Ppp1r1b, Sco2, Fat3, Cpeb1, Slc13a3, Gm17131, Pik3c2a, Nkain1, Trib1, Mmd2, Cep162, Prr35, Cntnap2, Mtf1, Pik3c2g, Rbm4, Angptl7, Gm5475, Ugt2b5, Acta1, Tspan1,
H2bc23, Cntn1, Pamr1, Cyp2j13, Cdh6, Apex2, Mplkipl1, Trim9, Nacc2, Gabrg3, Fut9, C130050O18Rik, Ifi203, Tsc22d2, Armcx4, Mlph, Wscd2, Prrg4, Sesn2, Katnbl1, Gm3667, Glrx2, Gng4, Adgrg3, Amt,
Sik2, Gask1a, Ehhadh, Cnnm4, Slc60a2a, Plbd1, Elf5, Gm8206, Gm3002, Gm6793, Slc16a13, Zfp790, Rad51c, Rhov, Ugt1a7c, Hykk, Syndig1, Slc60a2-ps2, Slc16a2, Sord, Pak6, Lrrc28, Enox1, Ar, C1ql3,
GM20721, Col23a1, Jaml, Shisa4, Nhlrc4, Gm45038, AF529169, Pigr, Rps6ka6, Cd72, Slc25a42, Tfap2b, Tmc4, Cbr2, Mndal, Stra6l, D630023F18Rik, Pmaip1, Prom2, Kcne5, Tff2, Phf13, Aldh3b1, Cyp4a14, Rbm27,
Ces1e, Zbtb14, Npb, Cacna1d, Umod, Tbp, Gata2, Kif26b, Ugt1a2, Prom1, Cdc25a, Cyp2j5, Vegfd, Crb1, Tent5c, Mfrp, Tns4, Lad1, Tnni1, GM21750, Gm10145, Cldn1, Foxq1, S100pbp, Lipg,
Epdr1, Slc30a1, Jade3, Hoxa10, Ugt1a10, Erdr1x, Adra1a, Luzp2, Gstm1, Aldh8a1, Vil1, Enpp4, Tcea3, Lrrc51, Defb42, Pter, Sec24a, Pappa2, Plcg2, Slc22a12, Gc, Slc60a2c, Atp11a, Igsf11, Bche

Down-regulated or lower (250):
Klk8, Rasl11a, Becn1, Hgsnat, Acy1, Ddn, Lhx1, Zfp428, Slamf9, Il11ra3, Pvalb, Slc5a1, Syngr1, Foxd1, Tap2, Kcnf1, Eif2ak4, Hs3st6, Dnaaf8, Top1mt, Gm3883, Gm2163, Hsd17b14, Gabra4, Gm13092,
Clic3, Scnn1a, Kng2, Ntng2, 1700028J19Rik, Gatm, Tmie, Pygm, Rhbg, Colgalt2, Tmem204, Prkd1, Ganc, Cpne7, Arhgap28, Ptpn18, Scel, Nectin2, Slc5a2, Atp1a1, Shisa3, Clcnka, Tenm4, Crb2, Gm12384,
Edar, Zfp707, Rab3b, Tmem171, Mapt, Podxl, Klc3, Syt9, Wdr83, Itgb5, Gm13301, Lrrc1, Lrrc66, Slco2a1, Abca13, Plat, Grem1, Vcan, Ca15, Gm14519, Gpc1, Mtcl1, Mymx, Napsa, Serpina3g,
Chst8, Ppp2r5a, Scn4b, Cwh43, Metrnl, Wfdc15b, Rtn4rl1, Ccl19-ps4, Emx1, Tdrd5, Ccl19, Htra1, Dnajc10, Pfkm, Slc2a4, CR974586.1, Gm20481, Kctd1, Lgals9, Egf, Elk3, Zcchc12, Itga8, Ddb2, Slc6a7,
Slc12a1, Ankrd63, Ckmt1, Aire, Fabp3, Sectm1b, Cebpd, Efna3, Sh3tc2, Mif4gd, Sfrp1, Lrrc31, Sh2d4a, Irx2, Palm3, Gm20878, Atp8b5, Wnk4, Fgf9, Nphs1, Kng1, St3gal6, Arhgef19, Gpsm3, Lamb1,
Cacna1a, R3hdml, Slc12a3, Cant1, Vcp-rs, Syt17, Npr3, Gm6741, Fhl2, Grin2c, Dusp15, Adss1, Kcna5, Dusp9, Rpl23a, Nrip2, Ephb1, Med17, Ppp1r1a, Crlf1, Rdh1, Lmx1b, Nebl, Clcnkb, Tmem86a,
Phyhip, Slc4a11, Sall3, Serpini1, Fam107a, Sostdc1, Spr-ps1, Synpo, Ak7, Gucy1a1, Fam221b, Gm10600, Klhl3, Matn4, Nsun7, Plau, Rab27a, Fam81a, Coro2b, Rragd, Pdgfrb, Zdbf2, Ak1, Rasgrp1, Gcgr,
Unc13c, Pla1a, Slc16a7, Smyd1, Pbx4, Mmrn2, Cpt1b, Rgcc, S100g, Sulf2, Scg5, Defb19, Cpm, Ren1, Thsd7a, Itgb2, 4930550C14Rik, H2-K1, Eprs1, Gp1ba, Uaca, Chchd6, Tmem63a, Chkb, Mecom,
Gabrp, Coro1a, Ppp1r15a, C1ql1, Col26a1, Shmt1, Xpnpep2, Nphs2, Shd, S1pr3, Clec18a, Lyz2, Kcnj10, Afp, Rhpn1, Ctdp1, Trp53i13, Daam2, Trpm6, Lrrn1, Vegfa, Ifit3, Ptpro, Slc25a53, Adcy1,
Sirpa, Rapsn, Pacsin2, Rufy4, Rai14, Uroc1, Bloc1s6, Optn, Efnb1, Ms4a2, Pop7, Mff, Psmb9, Arhgdib, GM20425, Pcolce, Il11ra2, Aif1l, Gpx6, Slc45a4, Nrde2, Spint1, Pkm, Cckbr, Cwc22
